Organism: Homo sapiens
Source: Harmonizome dataset NIBR DRUG-seq U2OS MoA Box Gene Expression Profiles
Set type: drug perturbation
Association: gene-drug perturbation associations by differential expression of gene following drug perturbation
Measurement: gene expression by RNA-seq

Increased expression (11):
KRT81, KRT18, COX7C, FBXW5, RPS2, NONO, MYL2, LGALS1, RPS28, DGKD, ARL14EPL

Decreased expression (1):
- ID1 (inhibitor of DNA binding 1)

Gene list: AE-00-NY23_0.1uM
Dose=0.1uM, Englerin A, TRPC4 gene stimulator targeting TRPC4 (Novartis, 46242512)
Link: https://pubchem.ncbi.nlm.nih.gov/compound/46242512
